Organism: Homo sapiens
Source: Enrichr library LINCS L1000 Chem Pert
Set type: genes differentially expressed after treatment with a drug or compound
Resource: https://clue.io/

Up-regulated or higher (64):
AASS, ABCC5, ABI2, ABL1, ACBD3, ACSF2, ADH5, ADO, ALDH1L1, ALOX5AP, APOE, ARF6, ARHGAP28, BATF, CACYBP, CBFA2T2, CDC20, CDC42EP4, CEP76, CFAP45, CHRDL1, CIZ1, CLCN7, CLPX, COL4A3,
COMMD8, CXCL11, DBP, DCAF11, DLGAP1, DLGAP4, DNAJC9, DSG2, DUSP26, EP400, GMNN, GNB5, GTPBP8, IGHM, IMPG1, INO80B, IQGAP1, KCNJ5, KCNK5, KDM4A, KRT4, LAMA2, LAP3, MOG, MPZL1,
MVB12B, NAXD, NOTCH1, NPRL3, OSBPL7, P2RY13, PRG4, PRKCI, RRP1B, STK38, TAX1BP1, TRIB3, WSB1, ZWILCH

Down-regulated or lower (35):
GPX1 ZZEF1 NALF2 DICER1 EPOR BLOC1S1 ARL3 ARHGAP35 RMC1 ASS1 ACTN4 ZYX ASMT ATP7A DMWD BMP10 BAD ZSCAN12 CTNNA1 TIMELESS ADM C10orf95 REX1BD NT5DC2 PYGL
ALDH18A1 GRIN2C ADGRB3 ABCC6 LDHC SATB1 CCL5 EPHB1 C1orf35 ZSCAN16

Gene list: CPC006 VCAP 6H-fluspirilen-4.21
